# CPC018 A549 24H-cyclosporin a-10.0

Organism: Homo sapiens
Source: Enrichr library LINCS L1000 Chem Pert
Set type: genes differentially expressed after treatment with a drug or compound
Resource: https://clue.io/

Up-regulated or higher (61):
ABCE1, ART3, BRD3OS, C5, CACNA1G, CALU, CASP10, CBLL1, CDC14A, CHCHD7, CNPPD1, COL4A3, CRY2, CYP1A2, DAPK1, DPY19L4, DTX2, EPN2, EPS8L1, F3, FLNA, FLT1, FZD9, HSD17B11, HTR5A,
HUS1, IFNW1, IFT122, INF2, IQSEC3, ITGA4, JPT2, KAT6B, KCTD7, KIF15, MARS1, MVB12B, NOP14-AS1, NOX4, NRIP3, OGT, PLA2G15, PPP2R3B, PPP2R5A, PSMB5, PTGDR, PUS7L, RTN3, SHTN1, STUM,
TBC1D1, TCF12, TG, TMEM161A, TRIM13, ULK2, VCL, VIPAS39, WASHC3, ZNF33B, ZNF492

Down-regulated or lower (87):
- ADD1 (adducin 1)
- ADSS2 (adenylosuccinate synthase 2)
- AGPAT1 (1-acylglycerol-3-phosphate O-acyltransferase 1)
- ANKRD36BP2 (ankyrin repeat domain 36B pseudogene 2)
- ANKRD55 (ankyrin repeat domain 55)
- ANXA5 (annexin A5)
- AP1S1 (adaptor related protein complex 1 subunit sigma 1)
- APAF1 (apoptotic peptidase activating factor 1)
- ARHGEF40 (Rho guanine nucleotide exchange factor 40)
- ASB1 (ankyrin repeat and SOCS box containing 1)
- ATP5MJ (ATP synthase membrane subunit j)
- BABAM2 (BRISC and BRCA1 A complex member 2)
- BAHD1 (bromo adjacent homology domain containing 1)
- BECN1 (beclin 1)
- BRCA2 (BRCA2 DNA repair associated)
- BTD (biotinidase)
- C6orf62 (chromosome 6 open reading frame 62)
- CACNA1I (calcium voltage-gated channel subunit alpha1 I)
- CAPNS1 (calpain small subunit 1)
- CASP2 (caspase 2)
- CASP3 (caspase 3)
- CCDC33 (coiled-coil domain containing 33)
- CCDC40 (coiled-coil domain 40 molecular ruler complex subunit)
- CCDC92 (coiled-coil domain containing 92)
- CCHCR1 (coiled-coil alpha-helical rod protein 1)
- CCL5 (C-C motif chemokine ligand 5)
- CCNB1 (cyclin B1)
- CD47 (CD47 molecule)
- CD7 (CD7 molecule)
- CD86 (CD86 molecule)
- CDK1 (cyclin dependent kinase 1)
- CDK10 (cyclin dependent kinase 10)
- CDK2 (cyclin dependent kinase 2)
- CDKL5 (cyclin dependent kinase like 5)
- CHD3 (chromodomain helicase DNA binding protein 3)
- CIB2 (calcium and integrin binding family member 2)
- CNTLN (centlein)
- COA3 (cytochrome c oxidase assembly factor 3)
- COG7 (component of oligomeric golgi complex 7)
- DAXX (death domain associated protein)
- DCP1A (decapping mRNA 1A)
- DCPS (decapping enzyme, scavenger)
- DEGS1 (delta 4-desaturase, sphingolipid 1)
- DHRS2 (dehydrogenase/reductase 2)
- DICER1 (dicer 1, ribonuclease III)
- DNAJC4 (DnaJ heat shock protein family (Hsp40) member C4)
- DNPH1 (2'-deoxynucleoside 5'-phosphate N-hydrolase 1)
- DPY19L2P2 (DPY19L2 pseudogene 2)
- ECEL1 (endothelin converting enzyme like 1)
- EHMT1 (euchromatic histone lysine methyltransferase 1)
- ESRRA (estrogen related receptor alpha)
- GFI1B (growth factor independent 1B transcriptional repressor)
- GNPDA1 (glucosamine-6-phosphate deaminase 1)
- GPR25 (G protein-coupled receptor 25)
- GPRASP3 (G protein-coupled receptor associated sorting protein family member 3)
- GRK3 (G protein-coupled receptor kinase 3)
- HADHB (hydroxyacyl-CoA dehydrogenase trifunctional multienzyme complex subunit beta)
- HDGFL3 (HDGF like 3)
- HGF (hepatocyte growth factor)
- HROB (homologous recombination factor with OB-fold)
- IFI44L (interferon induced protein 44 like)
- IL13RA1 (interleukin 13 receptor subunit alpha 1)
- INPP1 (inositol polyphosphate-1-phosphatase)
- IPO13 (importin 13)
- KNOP1 (lysine rich nucleolar protein 1)
- LSR (lipolysis stimulated lipoprotein receptor)
- MAPKAPK5 (MAPK activated protein kinase 5)
- MELK (maternal embryonic leucine zipper kinase)
- MTCL1 (microtubule crosslinking factor 1)
- NOP14-AS1 (NOP14 antisense RNA 1)
- NSUN6 (NOP2/Sun RNA methyltransferase 6)
- OXCT1 (3-oxoacid CoA-transferase 1)
- PRKACA (protein kinase cAMP-activated catalytic subunit alpha)
- PSME2 (proteasome activator subunit 2)
- PSMG1 (proteasome assembly chaperone 1)
- RAI14 (retinoic acid induced 14)
- RRS1 (regulator of ribosome synthesis 1)
- SATB1 (SATB homeobox 1)
- SNX6 (sorting nexin 6)
- STAT5B (signal transducer and activator of transcription 5B)
- TFDP1 (transcription factor Dp-1)
- TMCO1 (transmembrane and coiled-coil domains 1)
- TNFRSF4 (TNF receptor superfamily member 4)
- TPD52L2 (TPD52 like 2)
- TSPAN6 (tetraspanin 6)
- XBP1 (X-box binding protein 1)
- ZDHHC6 (zDHHC palmitoyltransferase 6)
